Organism: Homo sapiens
Source: Enrichr library LINCS L1000 CRISPR KO Consensus Sigs
Set type: genes differentially expressed after knockdown, knockout, mutation or overexpression of the named gene
Resource: https://maayanlab.cloud/sigcom-lincs/#/Download

Up-regulated or higher (237):
ACVR1, ADO, AIDA, ALB, ALCAM, ALDH2, ALOX15B, ANXA3, AOX1, APLP2, AQP9, ARG1, ARG2, ARHGAP29, ATP6V1A, ATP6V1B2, ATP6V1D, ATP6V1F, BANK1, BIK, BIRC3, BLNK, BLZF1, BPHL, BTK,
BUD31, C4BPA, CA2, CAMK1D, CASP2, CASP8, CAV2, CCL17, CCL20, CCNG2, CCR2, CD1B, CD1C, CD1E, CD40, CD52, CD55, CD86, CD9, CDC37L1, CDKN1A, CEACAM6, CEBPA, CITED2, CKS2,
CLDN1, CLEC4A, CLEC7A, CLGN, CLNS1A, CLU, CNIH4, COA4, COL10A1, CORO1C, CPE, CPVL, CREB5, CRISP3, CRYBG3, CTBP2, CTTN, CXCL13, CYB5A, CYP1B1, CYP4B1, DAZAP2, DEFB1, DEGS1, DIO1,
DNAJA3, DOP1B, ECHDC3, EEF1E1, EGR2, EIF3G, EMC3, ENPP1, ENSA, EPCAM, ESR1, EVI2A, F5, FBP1, FBXO28, FGFR2, FIS1, FOLR1, FRY, FZD5, G0S2, GADD45A, GCA, GDE1, GOLT1B,
GPNMB, GPRC5C, GSTM3, GUK1, GULP1, HABP2, HAL, HHEX, HNMT, HOPX, HPN, HSD11B1, IFI6, IMP3, IRF7, ISG15, ITGAM, ITIH3, KLHDC2, KRT18, LARP6, LEPROT, LOXL1, LRIG1, LST1,
LTB, LY96, MAFB, MAP1LC3B, MCL1, MICAL2, MICB, MNDA, MOSPD1, MRPL18, MRPL42, MRPL48, MRPL57, MRS2, MYBL1, NAGK, NBEA, NCF2, NEDD8, NFATC3, NFE2, NFE2L3, NKX2-1, NMD3, NOTCH2NLA,
NPC2, NPY1R, NRBF2, NUP58, NUPR1, NVL, ORC1, ORC4, OSER1, PAWR, PCLO, PDCD10, PDGFC, PFDN5, PFKP, PHLDA2, PLAAT3, PLAU, POLR2J2, POP7, PPM1A, PRKAR2B, PSAP, PTGER3, RAB38,
RAP1GAP2, RDH11, RNF167, RPL10, RPS17, RPS5, RRAGA, RRS1, RSL1D1, SC5D, SCUBE2, SDC4, SERPINB7, SFTPB, SGK1, SH3BP4, SHTN1, SLC1A1, SLC25A16, SLC30A1, SLC31A2, SLC34A2, SLC6A14, SLCO3A1, SNX13,
SOCS1, SPTSSA, SSBP2, STK39, SULT1C2, TACSTD2, TBC1D9, TBCC, TFEC, TFPI2, TIMM22, TM7SF2, TMEM126B, TMEM131L, TMEM14B, TMEM63A, TMSB15A, TPST2, TRAM1, TRIM38, TUFT1, UGP2, UQCR11, USP15, VAMP8,
WASHC4, WDR26, YIPF6, ZCCHC2, ZFPM2, ZFYVE21, ZMAT3, ZNF239, ZNF277, ZNF593, ZNF654, ZNHIT1

Down-regulated or lower (249):
A2M, ABCA8, ACSL5, ACTC1, ACTG2, ADAMDEC1, ADCY2, ADD3, AKAP8, AKR1B10, AKT3, ALDH1A1, ALDH3A1, ANGPT1, ANP32B, ANP32E, ANXA6, AOC1, APOD, AQP4, ARHGEF9, ATP1A2, ATP1B3, BIN1, C1QB,
CA12, CARMIL1, CD74, CDC20, CDC42EP4, CDH1, CDH19, CDH3, CDK2AP1, CEACAM1, CHD7, CLTB, CNN1, CNR1, COG7, COL1A2, COL3A1, COL6A1, COL6A2, COL6A3, COL9A3, COLEC12, CTSZ, CX3CL1, CXCL1,
CXCL12, CXCL5, CYTL1, DCHS1, DDR2, DEFA5, DES, DHRS11, DHRS2, DLK1, DMD, DSG3, DUSP2, EDN3, EDNRB, EFNB2, EMP1, ENG, FABP4, FABP5, FABP7, FAIM, FAM107A, FAR2, FCGBP,
FGFBP1, FGFR3, FKBP10, FKBP11, FRZB, FSTL1, FXYD5, GABRP, GALNT1, GFAP, GIPC2, GNA11, GNAS, GOLGA8H, GPM6B, GPX2, GRIA2, GYS1, HAS2, HCLS1, HERPUD1, HEY1, HLTF, HNRNPA2B1, HNRNPM,
HOXB7, HS2ST1, HSPA2, HSPB1, ID1, ID3, ID4, IDH2, IGFBP4, IGFBP6, INAVA, ITGA8, ITGB4, ITM2A, ITM2C, JAG1, KANK1, KCNMB1, KLF2, KLF9, KRT13, KRT14, KRT15, KRT16, KRT20,
KRT5, KRT6A, KRT6B, LAMA4, LAMB1, LAMC1, LIG1, LMNB1, LPCAT4, LTF, MAGEA3, MAGEA6, MAGED1, MAP2K6, MBOAT7, MED24, MEIS2, MEOX2, METRN, MFAP2, MGP, MIA, MLEC, MMP12, MPPED2,
MRC2, MSX1, MUC2, MYH11, NDRG2, NDRG4, NEBL, NES, NID1, NR2F1, NRCAM, NRXN1, NTRK2, OLFM4, PARVB, PBX1, PDE4D, PDGFRA, PDLIM3, PDZRN3, PFKL, PI3, PIR, PITX1, PLA2G2A,
PLAC8, PLAT, PLCB1, PLCE1, PLEKHB1, PLK1, PLSCR4, PLTP, PMP2, PMP22, PNISR, PNMA2, PODXL, POSTN, PRKCA, PRMT1, PROM1, PRR5, PSCA, PTCH1, PTPRN2, PTX3, RARRES1, RBP1, REG3A,
RGS1, RHOBTB3, RPS4Y1, RYR3, S100A7, S100B, S100P, S1PR1, SCAMP4, SCG2, SCRG1, SDC3, SERPINB5, SIK1, SLC26A2, SLC2A5, SLC39A4, SMC1A, SMTN, SORBS1, SOX10, SPARCL1, SPRY2, SRC, SRGN,
SRPX, SUB1, SYNM, TBC1D1, TCN1, TGFB1I1, TIMP3, TM4SF20, TMEM47, TNNC1, TPM2, TPPP3, TRAF3IP2, TRIM29, TSPAN7, TSPO, TYMS, U2AF1, UBE2S, WWTR1, XYLT1, ZIC1, ZNF580, ZSCAN18

Set: CCL13
